Organism: Homo sapiens
Source: KnockTF
Method: differential expression after knockdown or knockout of a transcription factor or cofactor; direction is not given

Most changed genes, in the source's order (500):
TSSK6, PTN, IGFBP5, OLFML3, SLC7A8, SULF1, SPOCK1, DAPL1, SOX21, MPPED2, WNT5A, S100A8, GALNT14, EPDR1, C1orf21, ZC4H2, AUTS2, S100A9, DPYSL3, POF1B, RADIL, CALB1, RAD21L1, BMP7, PTPRZ1,
MAOA, SPINK5, BCL11A, OLFM1, KCNJ2, CYRIA, PAX7, HCLS1, TSHZ3, RGMA, HLA-DRA, APCDD1, NALF2, TG, FRAS1, GABRP, PCDH20, TSHZ2, SOST, TRPV6, ESRG, INSR, STON1, CDYL2, CXCR2,
CEACAM5, PELI2, CT45A1, PLIN4, NLRP7, HSPB3, JAM3, RHOU, MAFB, LRIG1, NCF2, IRX4, FGF13, BDKRB1, CAMP, CACNA2D3, ARHGEF9, MAGED4B, DQX1, STXBP6, CYS1, MGAT3, GPX2, MLC1, SPP1,
CADM1, HS6ST2, LCP1, NAP1L2, CHRM1, PPP2R2B, CIMAP1C, XG, SNTB1, PDE6G, LONRF2, TWIST2, GABBR2, ARHGAP44, H2BW1, HYAL1, KCTD12, VIL1, MPP7, SHF, CD177, MOCS1, KIT, ARL15, SCN3B,
TRPM6, CDH26, CES1, H2BW2, SIRPA, APC2, PLPP7, SBSN, FLRT3, FMO4, CHST2, DIRAS1, SEMA5A, LTB, AIM2, FOXL1, MYO1F, ENOX1, OSBPL5, SNX31, STON1-GTF2A1L, HS3ST3B1, RGS2, OLIG1, DHRS7C,
TMEM266, NUAK1, UPK1B, KCNIP3, SLC39A2, KCNQ1, RNASE6, LPAR6, PTX3, APCDD1L, ARHGAP25, CD40, CDH15, IGFBP2, NEU4, CDX2, CYP4X1, ATP11C, EGFL6, HLA-DRB5, CGA, FHOD3, WLS, DLL1, FOLH1,
IGLL5, FBLN5, CRMP1, CTXN3, LRAT, CMPK2, SPINK8, PSAPL1, ABCA13, MFAP5, CHRNA7, ADAMTS10, TMEM64, PALM, CILP2, TMT1A, PGLYRP4, LAMA1, ATP2A3, PGCKA1, RNF144A, KRT24, RDH10, PPP4R4, SACK1F,
DNAH9, XKR6, BAHCC1, RYR2, KRTAP5-3, ANG, TMEM100, ADH1A, TOX3, CD81, GCNT1, SPATS1, CLDN22, SLC25A41, HMGN5, S1PR3, MAGEB6, JAKMIP2, UBD, MAP2K6, PCP4L1, KRT84, CXCL14, IRX3, RPS6KA6,
ELMO1, HLA-DQB1, RASGRP1, STARD5, SESN3, RPRM, ZNF711, ACADSB, TNIK, FOLH1B, CEACAM3, PRSS33, LRFN2, PRDM16, DLX5, BDKRB2, KANK4, TCAM1P, TNFRSF9, EMX2, S100A12, USH1G, CA8, C8orf48, NFAM1,
LMO2, SCGB1D1, DOCK10, L3MBTL4, SLC8A2, ARHGDIG, DACT2, CFAP77, EPGN, P2RY1, IGSF11, GSTA4, TMEM86A, NUDT11, TM4SF18, OR52N2, PRRX1, OGDHL, SLC34A2, IL6, SLCO6A1, LRG1, LOC284632, FIGN, FCHO1,
CRLF1, MUC15, MMP14, FREM2, SPAG17, DIO3, ICAM4, TNNI3, PITX2, DMRT3, TMEM200B, COL6A1, KRT6C, GCNT3, LFNG, GJB6, NDRG2, CNRIP1, SLC6A14, CCL2, DHRS2, ANKRD1, CLCA2, COL5A1, FRY,
GMPR2, KCNS3, CSTA, CASQ2, RGL1, GAST, BEX5, PCDH19, RARB, IL18R1, NECAB1, MEI1, RASSF10, EPHB6, INGX, KRT6A, TRIM63, SERPINB13, CSF2, HLA-DPB1, SLC16A9, PCDHA4, PRICKLE2, CEACAM7, MMP23B,
NLGN4Y, LHFPL1, CAPN8, CACNA1E, ITLN2, FABP6, CHST1, GLI3, TMEM98, ZG16, TMSB15B, BLID, SPINK1, DLX4, ABTB3, SYNGR1, FBN3, PCDH9, IKZF3, GSTA5, IL2RB, NFATC1, GPR15LG, PTPRE, WDR86,
PRODH, TMEM63C, C1orf105, OSBPL6, RNLS, CKM, MSX1, IGF2, MEOX1, SERPINB9, SHC3, PCSK1, H2AJ, C1QL4, ASPG, HOXB5, DUSP7, CHRDL1, CR2, MYCN, AP3B2, CNIH3, KRT23, CHGA, KSR2,
CACNA1H, CST6, SHE, SOX2, LEF1, LOC100129148, ACSL4, PARM1, CBY2, EN1, FNDC5, LINC03040, CEACAM6, PRR5L, CLDN24, ATP8B4, SRY, PXDN, KCNG1, ITGAL, CYP2J2, CD200, LYLDT1, ACVRL1, CARD18,
SPINK13, SOBP, CX3CL1, OASL, GPM6B, ST6GAL1, PRUNE2, NNMT, SLITRK4, CPEB1, GGTLC1, ADH1C, IL1R2, DUOX1, CRABP1, RASSF9, HLA-DMA, GCAT, CCDC17, CPAMD8, DACH1, CCDC160, RERG, CACNA2D2, BCAS1,
CSF1R, SLC26A10P, IFITM1, NUDT7, PTGS2, HOMEZ, SLC10A5, ALDH8A1, MEIS2, RCN3, HAS2-AS1, KRT4, PCDHB8, BAIAP3, SPINT3, PCK2, SYT3, LOC400940, KCNN1, LDHD, GNAT3, PPEF1, KRT6B, HLA-DMB, CCDC7,
GDPD1, ANGPT1, CDH12, HTR2C, FAM78B, HLA-DQB2, RNASE4, VTCN1, CD74, VAX1, PRRX2, QPRT, GPC6, RRAD, CCDC30, HSPB8, KLRC1, DCX, PREX1, JAKMIP3, MRAP2, ROBO1, RINL, NTS, SPTLC3,
C2CD4C, OR51A7, CCR7, DYNLRB2, LOC100240735, MAGEH1, EFNB1, THBD, COL9A3, SPOCK3, RNF43, ESX1, CHAC1, PSG2, RIMS3, KHDRBS3, KLRC4, LOC284412, ZFHX2, MEIS1, SFTPD, NR2E1, ANO2, SLPI, PROCR,
MSX2, SLC27A1, GPR27, CP, TRPC3, IGDCC3, LMF1, ST3GAL6, GPR68, EPB41L4A, CRYM, DMRTA2, MUCL1, GAS1, FHIT, FZD1, RECK, ZBTB47, ENO2, ADAM19, WNT5B, SMAD6, FAM117A, MLXIPL, AMOT

Perturbed factor: SNAI2 (DataSet_03_307)
